Organism: Homo sapiens
Source: Harmonizome dataset PerturbAtlas Signatures of Differentially Expressed Genes for Gene Perturbations
Set type: gene perturbation
Association: gene-gene perturbation associations by differential expression of gene A following perturbation of gene B
Measurement: gene expression by RNA-seq

Increased expression (100):
- TAS1R3 (taste 1 receptor member 3)
- DQX1 (DEAQ-box RNA dependent ATPase 1)
- HDAC9 (histone deacetylase 9)
- MST1 (macrophage stimulating 1)
- JAM2 (junctional adhesion molecule 2)
- PFKFB2 (6-phosphofructo-2-kinase/fructose-2,6-biphosphatase 2)
- FN1 (fibronectin 1)
- GNG13 (G protein subunit gamma 13)
- ARRDC1 (arrestin domain containing 1)
- GPLD1 (glycosylphosphatidylinositol specific phospholipase D1)
- NOXO1 (NADPH oxidase organizer 1)
- COX20 (cytochrome c oxidase assembly factor COX20)
- SPATA46 (spermatogenesis associated 46)
- JADE1 (jade family PHD finger 1)
- UBXN6 (UBX domain protein 6)
- SH3D19 (SH3 domain containing 19)
- METRN (meteorin, glial cell differentiation regulator)
- NIT2 (nitrilase family member 2)
- MAMDC4 (MAM domain containing 4)
- CCDC78 (coiled-coil domain containing 78)
- B4GALNT1 (beta-1,4-N-acetyl-galactosaminyltransferase 1)
- MPHOSPH8 (M-phase phosphoprotein 8)
- SIAH1 (siah E3 ubiquitin protein ligase 1)
- FLRT1 (fibronectin leucine rich transmembrane protein 1)
- MACROD1 (mono-ADP ribosylhydrolase 1)
- CORO1B (coronin 1B)
- SLC19A1 (solute carrier family 19 member 1)
- MARCHF3 (membrane associated ring-CH-type finger 3)
- HSD3B7 (hydroxy-delta-5-steroid dehydrogenase, 3 beta- and steroid delta-isomerase 7)
- KCNB1 (potassium voltage-gated channel subfamily B member 1)
- NCAPG (non-SMC condensin I complex subunit G)
- PEX5L (peroxisomal biogenesis factor 5 like)
- ARHGAP45 (Rho GTPase activating protein 45)
- RUNDC3A (RUN domain containing 3A)
- FGF22 (fibroblast growth factor 22)
- MYO15B (myosin XVB)
- H1-10 (H1.10 linker histone)
- USP34 (ubiquitin specific peptidase 34)
- SNRK (SNF related kinase)
- ABTB2 (ankyrin repeat and BTB domain containing 2)
- SUN2 (Sad1 and UNC84 domain containing 2)
- NUP88 (nucleoporin 88)
- FAM169A (family with sequence similarity 169 member A)
- MEIS2 (Meis homeobox 2)
- TAX1BP1 (Tax1 binding protein 1)
- RECQL4 (RecQ like helicase 4)
- FANCD2OS (FANCD2 opposite strand)
- SLC9A3 (solute carrier family 9 member A3)
- NNAT (neuronatin)
- ZSWIM1 (zinc finger SWIM-type containing 1)
- POR (cytochrome p450 oxidoreductase)
- ADRM1 (ADRM1 26S proteasome ubiquitin receptor)
- SCO2 (synthesis of cytochrome C oxidase 2)
- PEX1 (peroxisomal biogenesis factor 1)
- TBC1D8 (TBC1 domain family member 8)
- CALY (calcyon neuron specific vesicular protein)
- MFSD12 (major facilitator superfamily domain containing 12)
- RNF224 (ring finger protein 224)
- DXO (decapping exoribonuclease)
- LRTOMT (leucine rich transmembrane and O-methyltransferase domain containing)
- GNPTAB (N-acetylglucosamine-1-phosphate transferase subunits alpha and beta)
- CPTP (ceramide-1-phosphate transfer protein)
- ZSWIM8 (zinc finger SWIM-type containing 8)
- SLC13A4 (solute carrier family 13 member 4)
- NR1D1 (nuclear receptor subfamily 1 group D member 1)
- MYRF (myelin regulatory factor)
- SLC34A3 (solute carrier family 34 member 3)
- EML5 (EMAP like 5)
- XRRA1 (X-ray radiation resistance associated 1)
- RNF31 (ring finger protein 31)
- GCHFR (GTP cyclohydrolase I feedback regulator)
- ZNF862 (zinc finger protein 862)
- PDCD1 (programmed cell death 1)
- ZDHHC8 (zDHHC palmitoyltransferase 8)
- CIAO3 (cytosolic iron-sulfur assembly component 3)
- CRACR2B (calcium release activated channel regulator 2B)
- ANTKMT (adenine nucleotide translocase lysine methyltransferase)
- GLS2 (glutaminase 2)
- KCNMB3 (potassium calcium-activated channel subfamily M regulatory beta subunit 3)
- TMEM108 (transmembrane protein 108)
- KCNK12 (potassium two pore domain channel subfamily K member 12)
- KANK3 (KN motif and ankyrin repeat domains 3)
- CYP3A5 (cytochrome P450 family 3 subfamily A member 5)
- DGKQ (diacylglycerol kinase theta)
- PIANP (PILR alpha associated neural protein)
- HDAC5 (histone deacetylase 5)
- EPB41L4A (erythrocyte membrane protein band 4.1 like 4A)
- FSD2 (fibronectin type III and SPRY domain containing 2)
- IRAK1BP1 (interleukin 1 receptor associated kinase 1 binding protein 1)
- DUOX1 (dual oxidase 1)
- RNF151 (ring finger protein 151)
- CYSRT1 (cysteine rich tail 1)
- KPNA1 (karyopherin subunit alpha 1)
- RBFOX3 (RNA binding fox-1 homolog 3)
- TUBB6 (tubulin beta 6 class V)
- PMS1 (PMS1 homolog 1, mismatch repair system component)
- SLC4A2 (solute carrier family 4 member 2)
- NFE2L3 (NFE2 like bZIP transcription factor 3)
- ZFHX3 (zinc finger homeobox 3)
- BCAS3 (BCAS3 microtubule associated cell migration factor)

Decreased expression (100):
- PPP1R12B (protein phosphatase 1 regulatory subunit 12B)
- STAB1 (stabilin 1)
- CPNE8 (copine 8)
- CTRL (chymotrypsin like)
- CCDC159 (coiled-coil domain containing 159)
- TANC2 (tetratricopeptide repeat, ankyrin repeat and coiled-coil containing 2)
- DHX8 (DEAH-box helicase 8)
- SLC22A25 (solute carrier family 22 member 25)
- BSCL2 (BSCL2 lipid droplet biogenesis associated, seipin)
- ATXN2 (ataxin 2)
- TCP1 (t-complex 1)
- UNC45A (unc-45 myosin chaperone A)
- CIRBP (cold inducible RNA binding protein)
- PRR29 (proline rich 29)
- KCNK15 (potassium two pore domain channel subfamily K member 15)
- MTRFR (mitochondrial translation release factor in rescue)
- PHYKPL (5-phosphohydroxy-L-lysine phospho-lyase)
- CENPN (centromere protein N)
- CCDC33 (coiled-coil domain containing 33)
- SARDH (sarcosine dehydrogenase)
- NR2C2AP (nuclear receptor 2C2 associated protein)
- SNAP47 (synaptosome associated protein 47)
- SLC9A5 (solute carrier family 9 member A5)
- MAPK7 (mitogen-activated protein kinase 7)
- MCM3AP (minichromosome maintenance complex component 3 associated protein)
- EMG1 (EMG1 N1-specific pseudouridine methyltransferase)
- STRA6 (signaling receptor and transporter of retinol STRA6)
- BCAN (brevican)
- TUBA1C (tubulin alpha 1c)
- YIPF2 (Yip1 domain family member 2)
- IKBKG (inhibitor of nuclear factor kappa B kinase regulatory subunit gamma)
- ISLR (immunoglobulin superfamily containing leucine rich repeat)
- PHKA2 (phosphorylase kinase regulatory subunit alpha 2)
- CGREF1 (cell growth regulator with EF-hand domain 1)
- CDK4 (cyclin dependent kinase 4)
- PHAF1 (phagophore assembly factor 1)
- RPL10 (ribosomal protein L10)
- C12orf60 (chromosome 12 open reading frame 60)
- STAT1 (signal transducer and activator of transcription 1)
- SLC5A6 (solute carrier family 5 member 6)
- FKRP (fukutin related protein)
- MYLK (myosin light chain kinase)
- FKBP15 (FKBP prolyl isomerase family member 15)
- PDCD4 (programmed cell death 4)
- SARM1 (sterile alpha and TIR motif containing 1)
- SNX32 (sorting nexin 32)
- GCNT1 (glucosaminyl (N-acetyl) transferase 1)
- LRRC55 (leucine rich repeat containing 55)
- PHKG1 (phosphorylase kinase catalytic subunit gamma 1)
- CRYBG3 (crystallin beta-gamma domain containing 3)
- LIG3 (DNA ligase 3)
- HNRNPU (heterogeneous nuclear ribonucleoprotein U)
- CDON (cell adhesion associated, oncogene regulated)
- KLK2 (kallikrein related peptidase 2)
- LPCAT3 (lysophosphatidylcholine acyltransferase 3)
- PEX14 (peroxisomal biogenesis factor 14)
- TRAPPC4 (trafficking protein particle complex subunit 4)
- KRT17 (keratin 17)
- CEP44 (centrosomal protein 44)
- C15orf40 (chromosome 15 open reading frame 40)
- C1orf122 (chromosome 1 open reading frame 122)
- RSPH9 (radial spoke head component 9)
- APC2 (APC regulator of Wnt signaling pathway 2)
- KIF2A (kinesin family member 2A)
- SNAP23 (synaptosome associated protein 23)
- ACTR1A (actin related protein 1A)
- PRR19 (proline rich 19)
- H4C9 (H4 clustered histone 9)
- CYB561 (cytochrome b561)
- HOOK2 (hook microtubule tethering protein 2)
- PCNX4 (pecanex 4)
- BRD7 (bromodomain containing 7)
- ENDOG (endonuclease G)
- RETREG3 (reticulophagy regulator family member 3)
- HCFC1R1 (host cell factor C1 regulator 1)
- VTI1B (vesicle transport through interaction with t-SNAREs 1B)
- P4HA3 (prolyl 4-hydroxylase subunit alpha 3)
- MRPL43 (mitochondrial ribosomal protein L43)
- APBB3 (amyloid beta precursor protein binding family B member 3)
- PRICKLE3 (prickle planar cell polarity protein 3)
- RNF34 (ring finger protein 34)
- TSPAN18 (tetraspanin 18)
- CDC42SE1 (CDC42 small effector 1)
- GNPTG (N-acetylglucosamine-1-phosphate transferase subunit gamma)
- GPS2 (G protein pathway suppressor 2)
- FAM149B1 (family with sequence similarity 149 member B1)
- SPTB (spectrin beta, erythrocytic)
- TNPO1 (transportin 1)
- NQO2 (N-ribosyldihydronicotinamide:quinone dehydrogenase 2)
- CCNH (cyclin H)
- VIL1 (villin 1)
- UBXN11 (UBX domain protein 11)
- CATSPERH (catsper channel auxiliary subunit eta)
- SLC6A2 (solute carrier family 6 member 2)
- GRIP2 (glutamate receptor interacting protein 2)
- TIMM22 (translocase of inner mitochondrial membrane 22)
- RAPSN (receptor associated protein of the synapse)
- RIOX2 (ribosomal oxygenase 2)
- ZNF593OS (ZNF593 opposite strand)
- SERHL2 (serine hydrolase like 2)

Gene set: Perturb_1324_KD_RBM39_SRP301121
KD perturbation targeting RBM39 in BE2C neuroblasoma cell line cell line (Study accession: SRP301121) (PerturbAtlas)
